Organism: Homo sapiens
Source: KEA3, L1000FWD kinase drug targets library
Content: genes that change under drugs that target the kinase (L1000)

Genes (422):
MCL1, SOX11, DNM1L, GOLGA8B, CCNB1, COQ8A, PLAAT3, HLA-C, GALNT6, TRBC1, ST14, MTSS1, FGFR3, ST3GAL5, RGS5, CENPF, SOX9, KRT7, ABCA3, ANP32E, PDGFRA, VPS28, PCNA, CACNA2D2, PNMA2,
UFD1, PPA1, VEGFA, CEACAM1, CENPA, MS4A3, GRAMD2B, HLA-DPB1, CDC42SE1, GAS2L1, GALNT3, EIF2S3, SORL1, IDH2, LIMK2, HNMT, NUTF2, PBK, LEPROT, DBF4, EIF3D, GINS2, HMGCS2, RYR1, GSTA1,
ATP6V0E1, SERPINB3, DESI2, BEX3, ACP6, LY75, AURKA, VAMP8, JMJD6, CNIH4, COX6B1, SERPINA1, EPCAM, NFATC3, GATM, CENPE, OLFML2A, PIGB, GOLGA8A, H2BC8, GPER1, LAPTM5, EFS, ERBB4, MAPK1,
IFITM1, STK26, GJA1, ADORA2B, CLU, PAN2, RPS11, SMARCC1, NR2F6, LINC00342, EIF4B, MPO, PAPOLA, PRG2, FLRT2, OGT, FERMT1, PFN2, MAPT, TGM4, CALML5, GTPBP8, RPLP2, MAL, TSPYL5,
NFKBIA, SLC2A10, CDKN2C, IGFBP7, KIF20A, GAB2, LYN, MBD2, IFI6, S100A8, TMEM123, CEACAM6, ME1, METTL9, TUBB2A, TACC2, MYBPC1, ERBB3, CENPN, RTN1, DDX42, COL4A2, DDIT4, LYPD1, GNL3,
KRT19, AK4, NCAPG, EEF1D, TPSB2, PSTPIP2, BNIP3, MTERF3, CITED2, TMEM131, LCK, PHLPP1, YARS1, KIF5B, CYFIP2, SPTBN1, ASNS, RUFY3, SET, CTNND2, GSDMB, PLLP, ZNF468, IFITM2, TRAC,
PPP2R3A, OSBPL8, AKR1C3, DIAPH2, TOP2A, IGFBP6, RHOBTB3, IFI44, MECOM, MEG3, SEPHS1, MYC, HOXB6, GLUL, VLDLR, RPL38, TCF4, PABPC3, CD52, FRMD4B, PLXNA2, TIMM13, TIPARP, AHR, MGST2,
HOXA10, ZFP36L2, SOX4, TPM1, SEC61G, TGFBR3, AMIGO2, ITPR1, CYC1, KCNN4, MGP, SPINK1, MXI1, AQP3, MSX2, TES, SRSF6, UGCG, ID1, SYNJ2, ASS1, RPL27A, CENPU, MICALL1, ARPP19,
TP53, AKR7A2, TMSB15A, ANKRD11, MFAP4, SLC6A8, GRB14, GPX2, SPON2, SMS, HMG20B, DNAJC12, ALDH7A1, ATP6V1D, HOXB2, RETREG1, CYTL1, COX7A1, WNT5A, HLA-DQA1, HOXA5, DHRS2, BTN3A2, APOD, IGHM,
IMPA2, DACH1, TXN, NT5E, IL7R, CCN1, KDM4B, ITGB4, PSCA, GARS1, NOL3, ALAD, COX17, PRC1, LGALS4, MARCKSL1, EPHA4, VWA5A, HNRNPH1, MARS1, CXCL14, RNASE3, PERP, TPSAB1, AGR2,
LRP8, PRPS2, PI4KA, TPP1, MAD2L1, THBS1, HLA-B, EIF5A, TSPAN8, ANXA9, YBX3, H2AC6, TRPV2, CLC, RNASE2, PLAC8, CANT1, YWHAE, KYNU, SLC26A2, PEX11A, PTTG1, TNFAIP2, A2M, RPL15,
HSD17B2, RHOB, DCLK1, UPK1A, SORBS2, COL13A1, PFKFB3, STON1, SERINC3, BCAS1, PYGL, H2BC5, NELL2, PCMTD2, PPP1R3C, MACROH2A1, ENO2, RCAN2, GULP1, GPATCH1, ID3, SLC1A4, PSMD8, TSPAN4, PTS,
ITFG1, ANXA1, COBL, TBCB, TGFB1, PDCD6, C2CD5, LTBP1, TSPAN13, RPL14, NDUFB4, CASP2, DLGAP5, ITM2B, FLNA, TXNIP, BTN3A1, ABCC3, PPP3CA, B4GALT1, PLAU, DLG5, H2AZ1, TNFSF10, GSPT1,
S100P, NVL, SEMA3C, ZFP36L1, GRK5, CHI3L2, MARCKS, TF, WASHC4, MRPL19, TM4SF1, L1TD1, AMACR, DLK1, LONP1, CPSF1, ACSL1, TCN1, LSS, FCMR, ACKR3, RAB11FIP1, STEAP1, GBP1, WSB2,
TMEM47, DST, CA12, POLR2I, POSTN, PTPRC, MYCL, SIK1, ADAM9, ODC1, ECT2, UCHL1, PPOX, FZD6, SERPINE2, CST3, CYP2J2, USP13, IL1R1, VILL, CDC5L, CASP10, PTGS1, DKK3, CCNG2,
ADAM12, TNS3, TSPAN12, GSTM3, S100A9, RPL37A, NES, EMP2, KCNS3, AAK1, NQO2, ACSL5, DUSP4, PRNP, SFTPB, PON2, LSM5, UBE2S, SERPINB5, ASMTL, SERPINI1, AQP1, YME1L1, IL18, GPNMB,
KLF5, NUDT11, INTS3, S100A2, COL1A1, GAL, SFTPD, STAP1, XPOT, GNA11, COL6A2, IFI44L, SLC25A14, NTS, RGS4, CEBPG, DEGS1, CP, CYB5R2, SPON1, PRUNE2, GTSE1

Set: CLK4.DYRK1B CPC010 MCF7 24H:BRD-K64835161-019-03-8:10
